Organism: Homo sapiens
Source: Enrichr library LINCS L1000 Chem Pert
Set type: genes differentially expressed after treatment with a drug or compound
Resource: https://clue.io/

Up-regulated or higher (28):
ALG12, ANGPT2, AOAH, AQP7, ARID4B, CALY, CCNC, CCND2, CEP76, CHML, DCAF8, FRZB, GATA3, IDUA, IGF1R, IPO9, KRIT1, MAP2K2, MEIS3P1, MLEC, MTMR7, NBR1, NCR3, NRXN2, PGGT1B,
REEP4, TALDO1, TANC2

Down-regulated or lower (11):
- ACO2 (aconitase 2)
- CAT (catalase)
- BHMT (betaine--homocysteine S-methyltransferase)
- MAP3K4 (mitogen-activated protein kinase kinase kinase 4)
- ARHGAP25 (Rho GTPase activating protein 25)
- QTGAL (queuosine-tRNA galactosyltransferase)
- DSC3 (desmocollin 3)
- FAM120A (family with sequence similarity 120 member A)
- PLEKHH3 (pleckstrin homology, MyTH4 and FERM domain containing H3)
- ESRRA (estrogen related receptor alpha)
- ZBTB35 (zinc finger and BTB domain containing 35)

Gene set: CPC004 MCF7 6H-ethamivan-10.0
